Organism: Mus musculus
Source: Enrichr library RNA-Seq Disease Gene and Drug Signatures from GEO
Set type: genes differentially expressed between conditions of a GEO RNA-seq study
Resource: http://www.ncbi.nlm.nih.gov/geo/

Up-regulated or higher (498):
Tektip1, Fcgbpl1, Coxfa4l3, Abcc3, Abcc8, Abhd3, Acer1, Acox1, Acsm3, Adh1, ADSS, AI467606, Aldh1a1, Alox5, Alox5ap, Amy2a1, Amy2a2, Amy2a3, Amy2a4, Amy2a5, Amy2b, Ankrd35, Ano1, Ap2s1, Ap3s1,
Apol7a, Arf5, Arfgap3, Arpc3, Arrdc1, Atp2a3, Atp5f1e, Atp5mf, Atp5pb, Atp6v0d2, AW822252, B2m, Birc5, Btg2, C3, Calb1, Calml4, Capg, Capn5, Cblif, Cbr3, Ccdc34, Ccna2, Cdc20, Cdc50b,
Cdca3, Cdhr2, Cdk4, Cdkn1c, Cept1, Ces2a, Ces2c, Cfi, Chchd2, Chia1, Chil3, Chil4, Cirbp, Clca1, Clcn2, Cldn7, Clec2d, Clk1, Clps, Col6a1, Col6a2, Col6a5, Comt, Cox6a1, Cox7c,
Cpm, Crip1, Cst3, Ctsd, Cyp2c65, Cyp51, Cystm1, Ferry3, Dapk2, Dbi, Dclk1, Ddx3y, Ddx60, Dennd2d, Dnajb9, Dock1, Duox2, Duoxa2, Eef1b2, Eef1g, Efemp1, Egfr, Egln3, Ehhadh, Eif2s3y,
Eif4a2, Elf3, Epb41l4b, Epcam, Epn3, Eps8l3, Erln, Ermp1, Fam234b, Fbf1, Fcgbp, Fdft1, Fdps, Fer1l6, Fis1, Fkbp5, Fn1, Frat2, Ftl1, Fut2, Fxyd3, Fyb1, Gale, Gapdh, Gcc2,
Gdi2, Gip, Gipc1, Gipc2, Gkn1, Gkn2, Gkn3, Gm10036, Hdac1-ps, Gm10182, Gm10275, Gsta5, GM11518, Gm12888, Gm12918, Gm15500, Rpl35rt, Mtrnr2l7, Gm20605, GM20721, GM28048, Gm28438, Gm29216, Gm37009, Ahcyl,
Gm5641, Ncoa4-ps, Gm7206, Gm7536, Gm8355, Gm8420, Gm8730, Gm8797, Gm9625, Gm9765, Gm9843, Gmds, Golph3l, Gpcpd1, Grb7, Gsdma2, Gsta1, Gsta2, Gstp1, Gstp2, H1f0, H2az1, H3f3b, Habp2, Hck,
Hebp1, Higd1a, Hk1, Hmgb2, Hmgcs1, Hnrnpa1, Hnrnpd, Hpgd, Hr, Htatip2, Id3, Idi1, Ifi27, Ifi30, Ifit1bl1, Igfbp4, Igfbp7, Igsf9, Inpp5a, Insig1, Irag2, Irf7, Itln1, Jpt1, Junb,
Kcnf1, Kctd12, Kdm5d, Kif12, Kif22, Knstrn, Kpna2, Krcc1, Krt18, Krt78, Ldha, Lgals12, Lgals2, Lgr4, Ly6c1, Ly6a, Lypd8, Mal2, Man1a, Maz, Mdh2, Me1, Mfge8, Mknk2, Mllt3,
Mocs1, Mpst, Mrpl12, Mrpl28, Msmo1, mt-Atp6, mt-Co1, mt-Co2, mt-Co3, mt-Cytb, mt-Nd1, mt-Nd2, mt-Nd4, mt-Nd6, Mup10, Myl6, Myo5c, Naca, Naga, Naip6, Ncoa4, Ndufa5, Ndufb11, Ndufb8, Ndufs4,
Ndufv2, Nfe2l2, Nfkbiz, Nipal2, Nkx6-3, Nme2, Npc2, Npffr1, Nphs1, Npm1, Ca2, Ntan1, Oas1a, Oas1g, Ormdl2, P4hb, Paip1, Pak2, Papolg, Pck2, Pde6a, Pdia2, Pdk4, Pecam1, Pgap2,
Pgc, Pglyrp1, Pheta1, Phkg1, Phyh, Pigr, Pik3r5, Pkdcc, Pla2g1b, Pla2g4a, Pla2g4c, Plac8, Pnliprp1, Pnliprp2, Pon2, Ppia, Ppp1cc, Prdx1, Prdx4, Prelid1, Prr13, Prr15l, Psapl1, Psca, Ptgs1,
Pttg1, Rab9, Rack1, Ran, Rap1gap, Rarres2, Rassf7, Rbm3, Reep5, Rep15, Rgs13, Rgs2, Rida, Rnasel, Rnf141, Romo1, RP23-281F13, RP23-296K6, Rpl10-ps3, Rpl10a, Rpl10a-ps1, Rpl11, Rpl12, Rpl13, Rpl13a, Rpl14,
Rpl15, Rpl17, Rpl17-ps5, Rpl18, Rpl18a, Rpl19, Rpl21, Rpl22, Rpl22l1, Rpl23, Rpl23a-ps3, Rpl24, Rpl26, Rpl27, Rpl27a, Rpl29, Rpl3, Rpl30, Rpl30-ps10, Rpl31, Rpl32, Rpl34-ps1, Rpl35a, Rpl36, Rpl36a-ps3, Rpl36a-ps2, Rpl36a,
Rpl36al, Rpl37, Rpl37a, Rpl38, Rpl39, Rpl39-ps1, Rpl41, Rpl6, Rpl7, Rpl7a, Rpl8, Rpl9, Rplp0, Rplp1, Rplp2, Rps10, Rps12-ps3, Rps13-ps1, Rps14, Rps15, Rps15a, Rps16, Rps17, Rps18, Rps19,
Rps2, Rps2-ps10, Rps20, Rps21, Rps23, Rps23-ps1, Rps24, Rps25, Rps25-ps1, Rps27, Rps27a, Rps27l, Rps28, Rps29, Rps3, Rps3a1, Rps3a3, Rps4x, Rps5, Rps6, Rps7, Rps8, Rps9, Rpsa, Rpsa-ps10,
Rsrp1, S100a1, S100a16, Sat1, Scpep1, Sdhc, Sec11c, Sec61b, Sec61g, Selenop, Sema4a, Sema4g, Serpina3n, Sgsm3, Sh2d6, Sh2d7, Sh3bgrl3, Sh3glb2, Sh3kbp1, Siglecf, Slc25a10, Slc35a1, Slc37a1, Slc39a1, Slc44a2,
Slc44a4, Slc66a2, Slurp1, Smdt1, Snrpe, Socs2, Sphk2, Spib, Spink4, Sprr2a1, Sprr2a2, Sprr2a3, Spry2, Sqle, Srp9, Srsf2, Srsf3, Ssr2, Ssr4, Sst, St3gal4, Stk25, Stmn1, Stox2, Strip2,
Stx12, Sub1, Sult1c2, Sult1d1, Sumo2, Tc2n, Tff2, Tle5, Tma7, Tmed6, Tmem176a, Tmem176b, Tmem256, Tmem87a, Tmem9b, Tob1, Tor1aip1, Tpt1, Trabd, Trim2, Trpm5, Tsc22d1, Tspan8, Tstd1, Ttr,
Txn1, Txndc17, Txndc5, Txnip, Uba52, Ubald2, Ubc, Ube2c, Ubl5, Ugp2, Ugt2b35, Uqcrh, Uqcrq, Uty, Vamp8, Wtap, Zfand5, Zfp36, Zfp503, Zg16

Down-regulated or lower (498):
Nfix, Amd1, Prdx6, Smpd3, Marcks, Foxq1, Prrc2a, Gm13456, Bcat2, Tram1, Agps, Trp53inp2, Hnrnpab, Sod1, Etv5, Adh7, Mcu, Kif1c, Elovl7, Sh3pxd2a, Tfcp2l1, Atp5f1a, Fkbp4, Qsox1, Mboat1,
Gfpt1, Eno1, Eif4g2, Gpd1l, Hnrnpul2, Tpm3, Col3a1, Dnajc3, Rasef, Atp5f1b, Slc35c1, Ckmt1, Cap1, Mark2, Tph1, Pttg1ip, Glul, Tagln2, mt-Nd5, Hnrnpu, Eif4a-ps4, Atp13a3, Far1, Sectm1b, Fam3c,
Mapk1ip1l, Itga3, Kdm5c, Calm1, Slk, Hnf4a, Ablim1, Arhgef12, Mxd1, Prkar2a, Ezr, Fam20b, Larp1, Dync1li2, Atp4a, Slc9a1, St8sia6, Mlec, Col1a1, Gast, Klf4, Pcsk2, Hsp90aa1, Cpt1a, Purb,
Capn2, Kmt5a, Stc2, Abhd2, Ctnna1, Tle3, Golm1, Slc5a5, Cmtm4, Cd44, Ctnnd1, Galnt4, Tm9sf3, Wars1, Tff1, Pdia3, Chd4, BC005537, Ihh, Gstm1, Mindy1, Krt20, S100a6, Slc12a2, Eeig1,
Sptbn1, Kcne3, Arf1, Aff4, Peds1, Cep85, Hnrnpf, Ak3, Gstm3, Aldh3a2, Uba1, Aldoa, Suox, Lars2, Slc25a3, Nhsl3, Mid1ip1, Caprin1, Itm2b, Fabp5, Cast, Cd24a, Actn1, Chd9, Ilrun,
Plec, Sbno1, Ywhab, Abca3, Cat, Gas6, Klf5, Uqcrc1, Ccnd1, Eif5, Ctnnb1, Csde1, Adipor2, Cd2ap, Tns3, Actg2, Iqgap1, Deptor, Csrp1, Tnfrsf21, Krt8, B4galt6, Arcn1, Gna11, Sft2d2,
Myh11, Plekhb2, Hdlbp, Fam107b, Flna, Il6st, Gpd2, Tmem164, Hnrnpa2b1, Ywhae, Actb, Nsd1, Ces2g, Tuba1b, Cyp2s1, Sytl2, Nopchap1, Dsc2, Sptssb, Mat2a, Wasf2, Rhpn2, Itprid2, Ly6e, Mgat4a,
Gm28661, Shh, Esd, Chp1, Mical2, Mucl3, Mmp15, Mfsd6, Tmsb4x, Alas1, Ahnak, Hspa5, Cttn, Ptgfrn, Gpa33, Cldn18, Tspan13, Papss2, Anxa3, Pdxdc1, Clic4, Me2, Cd63, Anxa7, Tor1aip2,
Hipk2, Acta2, Ddx3x, Eif3a, Abcd3, Serinc2, Rock2, Galnt6, Anxa11, Fam120a, Mal, Hspa4, Rab5b, Sdha, Arhgdia, Pgap1, Acsl3, Mylk, Naa50, Slc35d1, Lasp1, Aldh2, Kif5b, Arf4, Huwe1,
Wdr1, Gata4, Eif5a, Ugt1a6a, Ywhag, Atp1b1, Gsta4, Dstn, Palld, Arf6, Pcgf3, Tmem94, Son, Actg1, Myrf, Pdha1, Spp1, Rhoa, Clu, Ptprf, Rflnb, Atp1a1, Ogdh, Arfgef1, Itgb1,
Dag1, Plce1, Nfe2l1, Dmbt1, Ugdh, Ywhaq, Cwh43, Srrm2, Sfn, Adam9, Ccnd2, Aco2, Rab3d, Hsp90ab1, Ddx6, Etnk1, Slc26a2, Parm1, Agr2, Zbtb7a, Cd9, Eef2, Jup, Myh14, Mt2,
Gcnt3, Anxa2, Plxnb2, Mink1, Gsto1, Ddx5, Col1a2, Ptgr1, Trib1, Bltp2, Sox21, Coro1c, Azin1, Atp2a2, Krt7, Rab1a, Ubb, Golga4, Calr, Atp4b, Myo18a, Ppp1r15b, Fam91a1, Ncor1, Itgb4,
Pygb, Prkar1a, Crk, Cab39, Nceh1, Cpe, Ucp2, Ppp1cb, Calu, Slc38a2, Uqcrc2, Fat1, Sqstm1, Ghrl, Iyd, Tmsb10, Tesc, Lrrc59, Flnb, Tubb4b, Dnaja1, Ltbp4, Trak1, Nt5e, Ctse,
Rps6ka3, Prrc2b, Gsr, Chga, Cep170b, Anxa10, Actr2, Fam3d, Rrbp1, Pls1, Pkm, Hipk1, Vps13c, Sulf2, Scarb2, Pdlim1, Ddx17, Chd3, Muc6, Ywhaz, Ube2v1, Lrrc58, Ndel1, Alcam, Cltc,
Celf1, Cela1, Ptbp3, Usp25, Hspa8, Irf2bp2, Cdh1, Srcap, Tspan2, Kif1b, Myadm, Kitl, Eif4g1, Bpnt2, Galnt1, Lratd2, Rab27a, Sdc1, Gpx1, Lamp1, Cavin1, Muc5ac, Copb2, Dynll2, Tgoln1,
Samd8, Sdcbp2, Atp8b1, Pdia4, Mgst3, Tpt1-ps3, Phlda1, Bace2, Ctsb, Sh3bgrl2, Gmfb, Zfp106, Acaa2, Zfpm1, Rnf10, C1galt1, Gpi1, Mecom, Atp2b1, Hyou1, Cbr1, Morf4l2, Gstm2, Golph3, Pdcd4,
Tpm4, Twsg1, Cpd, Eif2s3x, Tkt, Eif1, Slc6a6, Pfn1, Apc, Kpnb1, Anxa4, Slc35g1, Sec14l1, Hspd1, Sh3d19, Slc39a11, Gsn, Lmo7, Cyb5b, Sh3glb1, Tuba4a, Acsl5, Aldh3a1, Serpinh1, Ugt2b34,
Pdcd6ip, Gm15459, Niban2, Vdac1, Surf4, Cbx5, Cybrd1, Slmap, Bcas1, Itga6, Mprip, Lad1, Lypd8l, Hsp90b1, Krt19, G3bp1, Txnrd1, Sparcl1, Tmem43, Tcf23, Chgb, Aff1, Cd164, Myof, Nedd4,
Asph, Vill, Tpm1, Paqr8, Klf6, Actn4, Eef1a1, Myh9, Entpd5, Itpripl2, Homer2, Ddb1, Rcor1, Cs, Iqgap2, Aqp3, Lima1, Cnot12, Rbm47, Hspa9, Hsd17b11, Ergic1, Pabpc1, Cnot1, Mt1,
Ippk, Hacd3, Prom1, Tulp4, Lbh, Canx, Sprr1a, Lmna, Hs3st3b1, Dsg2, Spats2l, Papola, Vcp, Kctd10, Eif3c, Slc16a1, App, Ppa1, Usf3, Nucks1, Pam, Hnrnpa3, Gnas

Gene list: Sox2 Stomach Knockout GSE83964
Study: GSE83964
